# CPC014 PC3 24H-BRD-K83972459-10.0

Organism: Homo sapiens
Source: Enrichr library LINCS L1000 Chem Pert
Set type: genes differentially expressed after treatment with a drug or compound
Resource: https://clue.io/

Up-regulated or higher (74):
ETV2 EFCAB11 CCDC144A EIF2B3 ATOSB BCAT2 H2BC4 TBC1D1 LHFPL6 CD40 INO80B RTN3 OSBPL7 CBLL1 FMO2 DYNC1LI2 NEU2 COPS8 CAPN10 C1QA AK2 KDM6A ATP6V0A1 KCTD14 CYP2E1
LIMCH1 CCND1 NPM1 LAMP2 UCP3 NOTCH1 SNCA TCP11L1 BTF3P11 EDEM3 SMC1A TAF1A MAPKBP1 RPAIN CHRDL1 PNP TMEM97 COLQ C2CD5 ANKRA2 CDC42BPA PSMG1 HLA-DRA SRCAP ALPG
LEPR ABI2 BMAL1 C1QB KDM4A LDLRAP1 RAD50 ITIH4 CCND2 ERG28 DCAF11 PIN1P1 BAX EPAS1 EIF1AX APOE JPT2 CALD1 SHTN1 CBFA2T2 COPS7B PLS1 INF2 ABCC8

Down-regulated or lower (50):
ACOX1, ACTR5, ADGRE3, AKT1, AMH, ANKHD1, AP1M2, ARL1, ASXL2, ATF1, ATP7A, BABAM2, BCKDK, BCL10, CAPZB, CCHCR1, CDKN2D, CHRNA4, CLDN7, COL10A1, DDOST, DEGS1, DNAI2, DNASE1L1, EBAG9,
EED, EIF4EBP1, ELF5, ENOPH1, EPRS1, FBN1, FOLH1, GAS2, GATA3, GIP, GMIP, GNPDA1, GUCY1A2, HMGCS1, IKBKB, KIFBP, KNL1, KYAT3, POLG2, SHC1, STAT5B, TFDP1, TGFBR2, TOP2A, XYLB
